Organism: Mus musculus
Source: Enrichr library RNAseq Automatic GEO Signatures Mouse
Set type: genes differentially expressed between conditions of a GEO RNA-seq study

Up-regulated or higher (250):
4930407I10Rik, 9930111J21Rik1, 9930111J21Rik2, Abhd17a, Abtb2, Adam33, Akirin1, Amigo1, Apol10b, Apol9a, Apol9b, Areg, Arf3, Arhgef26, Arrdc4, Art3, B4galt1, Batf2, BC023105, Bcl3, C1qbp, Ccnjl, Cd274, Cdc42ep2, Cdx2,
Cebpd, Cgas, Cish, Clec12b, Cmpk2, Cnot11, Cpne2, Crabp2, Crem, Csf1, Csrnp1, Ctrl, Cx3cl1, Cxcl10, Cxcl11, Cxcl9, Cyp4b1, D030056L22Rik, Dexi, Dnttip1, Dok4, Dtx3l, Egr1, Enc1, Eri1,
Ero1a, Esrra, F830016B08Rik, Fam111a, Fam13b, Fam174a, Fam220a, Fam98c, Fbxo39, Fem1a, Fgf9, Fnbp4, Gata4, Gbp2, Gbp3, Gbp4, Gbp6, Gbp7, Gch1, Gga2, Gm12185, Gm12187, Gm12188, Gm12250, Gm17084,
Gm17334, Gm4841, Gm4952, Gm5431, Gm8741, Gmcl1, Gpr180, Guf1, Hdac2, Hectd3, Hk2, Hpse, Hsf2bp, Hspa4, Icam1, Ido1, Ifi203, Ifi211, Ifi47, Ifnar2, Igtp, Iigp1, Il15ra, Il24, Inhba,
Inpp1, Irf1, Irf8, Irf9, Irgm1, Irgm2, Irs2, Itpkc, Jak2, Jun, Kansl1l, Kazn, Kbtbd6, Khdrbs1, Klf11, Lonp1, Lpar5, Lrfn1, Lrrc59, Lrrc66, Ly6a, Ly6c1, Ly6i, Lyset, Lysmd2,
Map3k4, Marchf5, Mdga1, Mipep, Mlkl, Mpeg1, Mt4, Myd88, Nampt, Ndfip1, Net1, Nfkbiz, Nlrc5, Nop9, Nrtn, Nudt11, Oas1b, Oas3, Oasl2, Ocel1, Or2v1, Orai1, Ovol2, Pabir1, Pak6,
Parp12, Parp14, Parp9, Pde12, Pde4b, Phf11d, Pias2, Pim3, Plekhf2, Plekhg6, Polr2m, Ppp1cc, Prm1, Prr5, Psme2b, Pspc1, Ptprr, Qng1, Rab24, Rab5a, Rab5if, Rabl6, Raly, Rap1gds1, Relb,
Rfk, Rfxap, Ripk1, Rnasel, Rrs1, Rtp4, Runx1, Sac3d1, Sack1d, Samd10, Samd9l, Sap30, Sectm1b, Sema7a, Serpina10, Serpina3f, Sgk2, Shroom3, Sik1, Slamf8, Slc30a5, Slc4a4, Slfn2, Smad1, Smagp,
Smim33, Socs1, Socs3, Sowahb, Ssbp4, Stat2, Stom, Sys1, Tab3, Tap1, Tceanc2, Tcf3, Tent2, Tex19.1, Tgm1, Tgtp1, Tgtp2, Thpo, Tifa, Tiparp, Tmed2b, Tmem140, Tmem260, Tmem62, Tmem74b,
Tnfaip8, Tnfrsf1a, Trex1, Trim10, Trim15, Trim21, Trim25, Trim34a, Trim40, Trmt9b, Tubb3, Txk, Txnrd1, Txnrd3, Ubd, Uck2, Ung, Vac14, Xaf1, Yipf4, Zbp1, Zbtb5, Zdhhc3, Zfp622, Zfp945

Down-regulated or lower (250):
2810021J22Rik, 3000002C10Rik, 3110070M22Rik, Abcc2, AC132444.1, Actr8, Acvr1b, Adgra2, Adgrl1, Ago3, Akr1b8, Alkbh8, Ang4, Angpt2, Dao, Ap4e1, Arhgef38, Arid4a, Arl14ep, Arl16, Asb4, Atoh1, AW011738, AW551984, Bcl6,
Bik, Brd1, Calca, Cavin4, Ccdc15, Ccdc174, Ccdc68, Cdc42ep5, Cdk3, Ceacam12, Cep152, Cep295, Chd2, Chn1, Cpa2, Crebbp, Cxxc4, Cyp3a13, Cyp3a25, Dab2, Defa-ps18, Defa29, Defa30, Defa38, Defa40,
Dgkg, Drc4, Dtna, Dusp10, Dusp3, Duxbl1, Edn1, Edn2, Edn3, Eeig2, Efna1, Ehd2, Elavl2, Enpp3, Evi2, Fancg, Fkbp15, Fnbp1l, Foxa3, Fsbp, Gbgt1, Gdi1, Gdpd2, Gm10277, Gm10684,
Gm11992, Gm12258, Gm14048, Gm14176, Gm15185, Gm15502, Gm17826, Gm18830, Gm20441, Gm20521, Gm21811, Gm2974, GM42742, Gm4787, Gm7334, Gm9027, Gp9, Gpatch1, Gpc2, Gper1, Gpr61, Gpx7, Grin3b, H4c14, Herpud1,
Hexim2, Hrc, Hyal1, Ifngr1, Ift122, Impact, Itgb8, Jmjd1c, Kat6b, Katnbl1, Kcnk5, Kctd21, Krabd3, Krt19, Krtap3-2, Lama4, Layn, Lrch4, Ly6g6e, Mab21l4, Macc1, Maged2, Mall, Mapk7, Marcksl1-ps4,
Mbd1, Med13, Mfap3, Mfap3l, Mid1ip1, Mllt11, Mmp24, Mospd2, Mpp3, Mroh2a, Mterf1a, Muc20, Myl6b, NAT6, Ncmap, Ndufa11b, Neb, Npat, Nr1d1, Nr2c1, Tec, Nxf7, Nxpe3, Obox4-ps28, Ogt,
Ovca2, Pak3, Pakap, Pcdhb19, Pcdhgb1, Pcyt1b, Pde4d, Pdhx, Pdzrn3, Peak1, Pgap1, Phf23, Phlda2, Pigb, Plac9, Plb1, Plod1, Polr1a, Pou2af1, Ppargc1b, Prnd, Proc, Prr36, Prrg4, Prss41,
Prss8, Psca, Pmp22, Ralb, Rbm8a2, Retreg1, Rnf113a1, RP23-62O7.9, RP23-64O4.3, Rps13-ps4, Rps15a-ps7, Rpusd2, Rtl5, S100a7a, Serpina9, Sgk1, Sh2d5, Slc17a4, Slc34a2, Slc36a2, Slc67a2, Slx4ip, Snap29, Snx11, Snx33,
Sox5, Sprr2h, Spry1, Srgap2, Sspo, St3gal2, Stard5, Stil, Sugct, Sulf1, Sycp2l, Syn3, Tbc1d23, Tcim, Tcirg1, Ticam1, Tm4sf4, Tmem150b, Tnip1, Trip11, Tsc22d1, Tsc22d4, Tspan2, Tssk4, Ttll1,
Ttll7, Ubald1, Ube2d2b, Ubxn11, Ubxn7, Upf2, Wdr54, Xiap, Zbtb24, Zbtb4, Zcchc12, Zfp157, Zfp329, Zfp59, Zfp606, Zfp729a, Zfp773, Zfp781b, Zfp827, Zfp870, Zfp955a, Zfp966, Zfp974, Znrf2, Zscan22

Gene set: Intestinal Response Interferon Gamma GSE139813 1
Study: GSE139813
